# CC-15-MK46_0.01uM

Organism: Homo sapiens
Source: Harmonizome dataset NIBR DRUG-seq U2OS MoA Box Gene Expression Profiles
Set type: drug perturbation
Association: gene-drug perturbation associations by differential expression of gene following drug perturbation
Measurement: gene expression by RNA-seq

Dose=0.01uM, 6-Isopropoxy-9-oxoxanthene-2-carboxylic acid, PTGER2 antagonist targeting PTGER2 (Novartis, 119461)

Increased expression (52):
RPS15, RPS5, RPL37A, PPDPF, RSL1D1, RPL41, RPS11, C19orf33, RPS21, NDUFA3, TIMM17B, RPL8, LAMTOR4, RPL28, TPM2, POLR2L, UBB, EIF5AL1, RPL18, CST3, ATOX1, TUFM, YDJC, CISD3, TMEM109,
SNRPB, FOXP1, RPS29, COX6B1, GAPDH, HSPB1, UBA52, IGFBP6, CCT7, STMN4, HMGA1, POLR2F, DNLZ, TUBB2A, KRT17, SEC61A1, MRPL52, NAA10, BOP1, C1D, LOC112694756, TIMM13, COX8A, GSDMD, PSMC3,
MICOS13, CUEDC2

Decreased expression (21):
- DDX46 (DEAD-box helicase 46)
- TPT1 (tumor protein, translationally-controlled 1)
- VMP1 (vacuole membrane protein 1)
- BTG3 (BTG anti-proliferation factor 3)
- MPHOSPH6 (M-phase phosphoprotein 6)
- FUNDC1 (FUN14 domain containing 1)
- LRRC37B (leucine rich repeat containing 37B)
- TARDBP (TAR DNA binding protein)
- EIF2S2 (eukaryotic translation initiation factor 2 subunit beta)
- CLPTM1L (CLPTM1 like)
- SH3KBP1 (SH3 domain containing kinase binding protein 1)
- ZNF791 (zinc finger protein 791)
- ZNF561 (zinc finger protein 561)
- ARPP19 (cAMP regulated phosphoprotein 19)
- UBA2 (ubiquitin like modifier activating enzyme 2)
- MORF4L1 (mortality factor 4 like 1)
- IFNAR2 (interferon alpha and beta receptor subunit 2)
- RAB5IF (RAB5 interacting factor)
- ANXA10 (annexin A10)
- RHOA (ras homolog family member A)
- EIF4G2 (eukaryotic translation initiation factor 4 gamma 2)

Link: https://pubchem.ncbi.nlm.nih.gov/compound/119461
